S100PBP
Homo sapiens, CM4AI KOLF21J CRISPRi Gene Perturbation Atlas, Harmonizome

Up-regulated genes (271):
MYBPHL, RABEPK, ISLR, KCNK15, SHISA8, SLCO1B1, GOLGA4, ATP6V1B2, HKDC1, GABRA4, THSD4, CRB1, TMEM37, REN, MS4A12, BTBD16, ZSCAN4, GDF6, OPALIN, LY6G6C, ACAD8, CHCT1, NFU1, TCEAL9, CA6,
SPDEF, SERPINB4, CKB, CCDC187, HRH4, DEFB106B, NACC2, CSNK2A3, FSCN2, LILRB3, SDHC, OR2L2, CTSS, COPZ2, CETP, CFAP61, MUCL3, SLC6A19, SVOP, DHRS11, CIMIP6, KBTBD7, RGS7BP, TNMD, MT1A,
MYOT, LRRN1, NDP, CEBPA, ODAPH, GRHL3, EDN2, CMC1, NSD2, KLRK1, ELOVL7, LRRC25, RMI2, SERPINB2, ESYT2, RNF227, ZNF768, TMPRSS7, C8orf74, CYP17A1, CCDC9B, GLIPR1L1, NUDT21, ITPRIPL2, AQP4,
CLRN1, SLC17A7, KYAT1, F2, NOP58, OR6A2, SFTPB, RPRML, CCDC38, OR2A25, PITX2, MEIS1, FGF10, ANKRD33, RGCC, KLK15, FUT3, CCDC13, SMIM20, TRADD, NXNL1, GATA3, IREB2, PAX7, MRAP,
ACYP2, GCOM1, CHRNB2, TMEM171, BRDT, EXOC3L4, CYP4Z1, PRODH, C20orf144, ARHGAP45, TMEM235, UGT1A8, CATSPERT, TSGA13, UNC93B1, TMIGD3, CD38, DYNC2I1, ABL2, HIPK1, SPINK9, BPIFA2, SHISA7, NOTCH4, TMEM245,
OR1C1, HIGD1B, PIH1D2, VMP1, SPINT3, HCRTR2, PDF, SPNS3, P2RX3, TMEM233, TMEM191C, IRX4, ACOT1, PRSS3, C9orf152, APOA1, CATSPERD, SMIM45, LAMP3, RPIA, WFDC10A, KLF2, EMILIN3, GNAS, RAB25,
SLC5A12, NAT2, CITED1, C1orf162, TNS4, LOC114841035, TXNDC2, CNTN6, SMIM23, CEACAM20, CCDC92, SLN, ZCCHC18, DNAJB13, FBXO4, NFAM1, ALAS2, NEDD9, LRRN4, TBC1D10C, FOXS1, CTXND1, CELA1, FLI1, ANO3,
HAUS5, OVCH2, PRR15L, CAPS, TMEM230, LRCH1, ZNF714, UBA6, CDH17, RGMB, GFI1B, GRID2, OR2F1, PAMR1, MYLK2, MTR, GPR12, COL15A1, C1orf232, MMP2, CTF1, KLK2, ABCB11, TMEM263, ZSCAN30,
NT5C1B, RNASE6, ANKRD20A1, SNTG2, ZNF503, MEP1A, FGFR1, CLRN2, MMP10, GOLGA6D, CER1, CRYBA1, HAPLN3, DHX16, PRR20G, GALNT2, KCNV1, FNTB, RHBDF2, RIOK2, ASIC4, BIN2, HSD11B1, SNTN, MYH1,
SLC23A3, CD86, LRRC58, SPMIP3, NQO1, PLPP1, CSF1R, DCX, OR6B1, SEMA6B, DNAAF1, CASS4, DIO3, ZNF184, CNDP1, BTNL8, GNGT2, IGFBP7, FAM209B, PGR, ACADL, ASH1L, MYL7, BCO1, CRH,
NR2F2, CACNG3, DNAJC22, PTPRE, LCN15, CAPN9, TG, SYT3, ACVRL1, CERKL, AJM1, PRR29, TBCB, SRSF8, HTRA3, CINP, TMEM86A, EFCAB12, TPPP2, IL5RA, TLE6
